Organism: Homo sapiens
Source: Harmonizome dataset CM4AI KOLF21J CRISPRi Gene Perturbation Atlas
Set type: gene perturbation
Association: gene-gene perturbation associations by differential expression of gene A following perturbation of gene B
Measurement: gene expression by RNA-seq

Increased expression (262):
AKAP14, DDN, PCDHGB3, MYBPC3, CDKN2B, GJB4, FOXR1, PDE7B, SYCP3, OLIG1, NFAM1, TLX2, NCF4, HORMAD1, SERPINE3, SLC26A9, PI16, IGFL4, RSPH6A, PPBP, CYP2E1, TNFRSF6B, AKR1C2, ADRB2, PRSS41,
CAPNS2, GPR26, TNIP3, SLC37A2, BMP5, DENND4C, ZNF804A, PODN, R3HDML, C16orf54, LKAAEAR1, MAGEC3, ASCL2, C2CD2L, MMP20, WNT8B, YY2, ARSA, REN, TRIM77, SFTPB, SFTPD, NOTUM, C9orf152, TMEM71,
SPI1, CPB2, CRIP1, IL17B, USP26, CIMIP2C, CES4A, OTOF, AVPR1A, TAS2R60, CCER2, SCEL, MLN, SLC2A2, MYPN, ATP4B, CNTN5, EIF2S3B, H1-6, EMSY, FAM240A, TMA7B, CIBAR2, AKR1C8, CFAP276,
ARMH2, DUSP29, CALHM5, DNAI7, SMIM38, ANGPTL8, CNTN6, DYNAP, FAM43B, TUBA3D, C1orf87, TMIE, PTPRH, ATP13A5, RAET1E, SYCP2, HNF4A, HRH4, ZNF285, FCGR2A, OR2A14, HAPLN2, WNT9B, NPIPB8, PRKRIP1,
ARHGAP15, OOSP1, MTMR11, S100B, PIWIL1, C1QL2, SH3TC1, CCDC92, MYBPHL, SRRM1, TEKT1, TTC9B, C22orf42, DRD2, PCDHGA2, TMEM131, MCCD1, LMOD2, PLEKHN1, CLEC4D, CPA4, C10orf71, CT55, ZNF541, CST4,
KLHL6, BTNL2, DPRX, CDHR5, KLHL41, ADAM7, ISL1, ZCCHC12, SLC38A8, RGS8, GCGR, MZB1, TSPAN12, KCNA5, HLA-DMB, SP140L, OR52N2, PWP2, PRH2, IP6K3, TEX12, KLK7, KLK6, ASTL, FSHR,
SAMD5, UTS2R, SLC4A1, CDH17, EIF4E1B, CCL25, FITM1, PRSS55, DCSTAMP, IL12A, TICAM1, TRPM1, TRPM8, NAT16, TOPAZ1, CALML6, DNAJC24, OR9Q1, MAPK11, ARMCX6, TMIGD2, ERMN, BANF2, XCR1, TP53AIP1,
DACT3, MMP13, CCDC154, SHISA3, FBXO39, CDC14B, ST18, FNDC8, CCDC122, EPHA3, SLC17A6, NRDE2, MED30, ZDHHC11B, ACTA2, DIS3L2, GPS2, TFPI, FCHSD1, ABCB5, MROH5, LRRN2, LDHB, MEIS2, GPR37L1,
MTAP, STK11, USP16, LPIN1, NFKB1, PIGQ, U2AF1, RPL30, PDIA6, CLMB, GART, PARVA, FXN, C13orf42, PFN1, RIBC2, GLG1, ZNF71, SH3BGRL, GMIP, POLR3D, SEMA3C, EGFL8, CLDN1, PCNX1,
TCEAL9, HSPA8, ENTPD5, CTBP1, UBE2D4, RBM5, TAGLN2, ADRM1, PRDX2, FAM149B1, TBC1D10B, RAB14, ATP5MF, LRIG3, CTDNEP1, NSD3, EID2, CXCL17, LPIN3, WDCP, DLG3, KCNH8, CLIC1, CLK2, RPA3,
SPARC, EBP, COA5, KCP, LRRC2, RILP, COPS9, SIMC1, UXT, HYAL1, PSMB5, PATJ

Decreased expression (134):
MAPRE3 HSD17B1 UBE3A EXTL3 CCDC33 ZNF816 RNF166 REEP4 TTLL9 CHODL FTCD WRNIP1 TMPRSS9 LOC102723564 IGF1 FIBCD1 SLC9A9 CENPQ ZNF526 NTNG2 ATMIN CUL9 PER2 TRIM58 FRRS1L
MYO1E ZNF316 ALDH1B1 MCCC1 SLC14A2 TSPAN10 BUB3 E2F4 VCF1 CPSF1 RGPD6 RSPH4A SLC22A16 ARRDC2 ADAMTSL5 NKX3-1 GJA5 OR2A12 MYH15 FLI1 PRODH ARL14EPL HORMAD2 GLYR1 FCGBP
KCNMB1 MIOS LOC107986837 NOS3 ODAD1 C6orf163 CFAP73 DCAF12L2 CHMP2B GAGE10 DAW1 FCRLB DNAH10 NLRC3 SMIM47 MXRA5 TMEM61 SHOX PSORS1C2 OR2F1 FGF7 PCDH20 SLC26A4 C1orf105 TNFRSF11B
PCDHAC1 MMAA TMEM86A CATSPERQ FGF10 GOLGA6L7 PAQR3 H2BC26 SDC2 B4GALNT4 EFR3B RNF168 TMEM145 IQSEC3 AFMID IGF1R VCAN RYBP RAD17 PMFBP1 ACTR2 PNP IDO1 PAPPA CELSR1
ARID2 ZFP69 MRPL4 AGBL3 TFF3 YTHDC2 INO80D CAPN6 PROK2 GNG7 ACSL4 CNOT3 EHMT1 GFRA1 PPRC1 DUSP7 PTPRO SNTB1 SPG21 OTUD3 DNER ZNF502 SHROOM3 RETREG3 SLC1A5
ZIC5 CIBAR1 STRAP NET1 DCTN1 ABCC5 FMC1 TBC1D22B UBAP1

Gene set: PRX
periaxin. This gene encodes a protein involved in peripheral nerve myelin upkeep. The encoded protein contains 2 PDZ domains which were named after PSD95 (post synaptic density protein), DlgA (Drosophila disc large tumor suppressor), and ZO1 (a mammalian tight junction protein). Two alternatively spliced transcript variants have been described for this gene which encode different protein isoforms and which are targeted differently in the Schwann cell. Mutations in this gene cause Charcot-Marie-Tooth neuoropathy, type 4F and Dejerine-Sottas neuropathy. [provided by RefSeq, Jul 2008] (NCBI Entrez Gene Database, 57716)
